# BRD-K54922310

Organism: Homo sapiens
Source: Harmonizome dataset LINCS L1000 CMAP Chemical Perturbation Consensus Signatures
Set type: small molecule perturbation
Association: gene-small molecule associations by differential expression of gene following small molecule perturbation
Measurement: gene expression by L1000 assay

Increased expression (185):
SENP7, CHST2, METRN, RNF170, GNG10, HIGD1B, TEAD1, SMAD2, FJX1, NIPSNAP2, FBXW4P1, TM4SF1, TMEM100, CDK17, LBR, TRAPPC3, TMEM106B, PDE4D, TBL1XR1, UBA3, LGALS3, PWP1, AOAH, MEAK7, CD46,
HEY2, PIGQ, CASP1, RAB40AL, SUCLG2, SMS, MSLN, ZNF135, METTL9, TRIO, MPG, TSKS, RAB40A, PACSIN3, MPZL2, GNAT1, RBBP8, ENTPD1, MFHAS1, MID1, ZNF768, MRPL24, CGA, SORD, BMP5,
TNFAIP2, NOC3L, NUBPL, FSCN2, LGSN, BRD7P3, PDE10A, RPS6KA5, MPI, PRMT3, SLC6A4, LIMS1, ETV6, FIS1, TBX4, MPIG6B, NEU2, POLE2, MRPL3, MRPL34, PDZD7, LIM2, GRSF1, RHOBTB2, CRYZL1,
LPAR6, IFNA6, TUSC3, LIFR, ZSWIM1, SEC22A, FAM149B1, SRI, PLEKHF1, SRCAP, KRT7, SPAG16, UEVLD, GEMIN6, C1GALT1C1, CCZ1B, FBXO22, BMPR1A, NAMPT, LYPD1, NDE1, POT1, CDR1, ZBTB20, YAP1,
KIFC3, UQCRC2, INPP4B, GPR157, L2HGDH, TXNRD3, OTOF, UBE2N, PTP4A2, MTIF2, ACBD4, TMEM62, TAP2, METTL5, QPCTL, REXO5, CDKN2AIP, PON2, TAPBPL, LRIG1, GRAMD4, PDE9A, NIT2, PRPS2, CD7,
PEX3, NDUFAF1, SPRY1, PSMA2, TFPI2, CHST12, SLC30A9, DHRS11, HIF1A, DMAC2L, KLF3-AS1, TNFSF12, S100A6, CAVIN3, STK17A, OSGEPL1, PHLDA1, DUS4L, KYAT3, CMAS, CHCHD3, THYN1, IFT81, SFN, NECAB3,
ZNF593, TRMT61B, ABCB9, SOHLH2, SLC25A37, TP53TG1, CLDN16, TNFRSF12A, PLPP2, SEMA3A, RFK, XPA, SCRN3, FBXL8, CLDN4, KIF3A, TCIM, PEX26, HOXA11, RAB28, CTNNA2, RAB32, CYP24A1, PHYH, FHL2,
CYTH3, TNFRSF14, WWTR1, SRPK2, PPP1R37, BABAM1, CCNJL, GTF2H5, ZWINT, IL13

Decreased expression (234):
MYBL2, BAZ1B, PRTN3, MAP1A, TYW1, ZNF335, TESK1, CDKN1A, SCUBE3, CLSTN1, SLC29A3, WAS, ZNF574, MAT1A, FKBP4, AHSA1, TMEM214, MLEC, EIF3K, PSMC4, ZNF384, PKMYT1, TTC3, PRCC, CD27,
GNAI2, PPP6R3, EPX, SNHG14, NTSR1, PRRC2B, KCNN1, SUPT5H, HECTD3, BST1, CRELD1, ZNF215, TBC1D13, CLK3, HPX, GYS1, XKR8, SIRT7, MARS1, BAG6, TM4SF5, AUP1, HSPB1, CXXC1, NUCLEOLIN,
ZC3H3, ZNF324, ZNF408, UBE2O, SEC14L1P1, LIG1, GRIK5, NFE2L1, CD74, F5, TSC1, PPIP5K1, TCP1, A1CF, SUPT6H, RUSC2, SLC36A1, GREM1, FANCA, SLC39A14, SV2A, KLHL18, PRPF8, AQP1, GRK6,
STARD5, HIVEP3, CCT3, SCNM1, USP11, DNAJA1, SON, ELANE, TBC1D2B, ACOT7, KMT2B, ZNF331, SMAD5-AS1, GNAO1, RAPGEFL1, NIPAL2, ACVR1B, DENND1C, DDX24, VSNL1, LGALS4, ZBTB40, IRAG2, AKAP9, MKI67,
ATG13, HOXC11, TREML2, NKRF, SNRNP200, AZU1, CDC25A, CACNB1, GFI1, GLI3, CS, GPI, NHERF1, GFUS, AFTPH, SLC43A1, CYP4F12, FOXH1, WDR62, NXF1, TSPYL2, CD4, SLC30A3, DENND4B, ATP1A1,
VPS52, CDV3, SLC25A28, ACKR5, GPBP1L1, SAA4, SRPK3, ZNF107, MUC6, CPB2, MIER2, TRIM28, PEX2, TGFB1, C6, DNM1, TOMM40, GPSM3, ARHGAP33, SIDT1, MZF1, RNASE2, ESPL1, NPIPA1, SEL1L3,
HSPH1, SRRT, BHMT, ATP2B2, EIF4A3, AEBP1, RBM25, PIP4K2B, ZXDC, CD79A, ZFP36, STAG3, ILF3, HSP90B1, PPP6R1, ISYNA1, RAF1, MYH7B, SMG5, NAGK, SSBP3, CDK5RAP2, UBE2Q1, GPATCH1, HJURP,
PHGDH, MED12, VAPB, HUWE1, ILRUN, ITM2C, RANGAP1, PRPF6, ART1, ARCN1, AARS1, DCTN1, ANXA10, ASGR2, USF2, GSTM1, FAM53B, ZNF16, CRYM, NSUN5, RNASE3, VPS39, COASY, ARID5A, AMPD1,
ETFB, DAXX, ADRM1, CLEC4M, CLASP1, RPS20, PHLPP2, HCFC1, ARG1, AHDC1, ASB1, DLG3, HAUS5, RELA, UBA1, KCNK10, ORC1, GDI2, SH3GL1, UFC1, PRAMEF10, MORF4L2, COX6B1, DNAJA4, CCDC93,
TTR, CA2, VCP, TYRO3, PDIA4, HNRNPUL1, DPF1, PCF11, PKD1P1
